Peretinoin_HS-578T
Homo sapiens, Harmonizome dataset Tahoe Therapeutics Tahoe 100M Perturbation Atlas

Peretinoin perturbation in HS-578T cell line (Tahoe Therapeutics)

Set type: drug perturbation
Association: gene-drug perturbation associations by differential expression of gene following drug perturbation
Measurement: gene expression by RNA-seq

Increased expression (100):
- TRIO (trio Rho guanine nucleotide exchange factor)
- FN1 (fibronectin 1)
- MYH9 (myosin heavy chain 9)
- COL6A3 (collagen type VI alpha 3 chain)
- CXCL8 (C-X-C motif chemokine ligand 8)
- PLOD2 (procollagen-lysine,2-oxoglutarate 5-dioxygenase 2)
- EXT1 (exostosin glycosyltransferase 1)
- SPOCK1 (SPARC (osteonectin), cwcv and kazal like domains proteoglycan 1)
- SAMD4A (sterile alpha motif domain containing 4A)
- RBMS3 (RNA binding motif single stranded interacting protein 3)
- FNDC3B (fibronectin type III domain containing 3B)
- ERRFI1 (ERBB receptor feedback inhibitor 1)
- PABPC1 (poly(A) binding protein cytoplasmic 1)
- NAV2 (neuron navigator 2)
- CDH13 (cadherin 13)
- ELL2 (elongation factor for RNA polymerase II 2)
- INHBA (inhibin subunit beta A)
- ADAMTS6 (ADAM metallopeptidase with thrombospondin type 1 motif 6)
- SERPINE1 (serpin family E member 1)
- CALD1 (caldesmon 1)
- ATP13A3 (ATPase 13A3)
- SPTBN1 (spectrin beta, non-erythrocytic 1)
- DST (dystonin)
- RUNX1 (RUNX family transcription factor 1)
- EEF2 (eukaryotic translation elongation factor 2)
- MT2A (metallothionein 2A)
- RTN4 (reticulon 4)
- HSP90AB1 (heat shock protein 90 alpha family class B member 1)
- GBE1 (1,4-alpha-glucan branching enzyme 1)
- PLEC (plectin)
- TNIP1 (TNFAIP3 interacting protein 1)
- CLIC4 (CLIC family member 4)
- PPP1R15A (protein phosphatase 1 regulatory subunit 15A)
- DOCK5 (dedicator of cytokinesis 5)
- VEGFA (vascular endothelial growth factor A)
- LPP (LIM domain containing preferred translocation partner in lipoma)
- CADM1 (cell adhesion molecule 1)
- APP (amyloid beta precursor protein)
- MICAL2 (microtubule associated monooxygenase, calponin and LIM domain containing 2)
- UAP1 (UDP-N-acetylglucosamine pyrophosphorylase 1)
- CRIM1 (cysteine rich transmembrane BMP regulator 1)
- FMNL2 (formin like 2)
- CALR (calreticulin)
- ALCAM (activated leukocyte cell adhesion molecule)
- KIRREL3 (kirre like nephrin family adhesion molecule 3)
- ASAP1 (ArfGAP with SH3 domain, ankyrin repeat and PH domain 1)
- QKI (QKI, KH domain containing RNA binding)
- NDRG1 (N-myc downstream regulated 1)
- CREB5 (cAMP responsive element binding protein 5)
- THBS1 (thrombospondin 1)
- FLNA (filamin A)
- MYO1B (myosin IB)
- AHNAK (AHNAK nucleoprotein)
- HSP90B1 (heat shock protein 90 beta family member 1)
- ITGB1 (integrin subunit beta 1)
- HIVEP2 (HIVEP zinc finger 2)
- RPL3 (ribosomal protein L3)
- SPAG9 (sperm associated antigen 9)
- MSN (moesin)
- ARHGAP29 (Rho GTPase activating protein 29)
- ADAM17 (ADAM metallopeptidase domain 17)
- HSPA8 (heat shock protein family A (Hsp70) member 8)
- NPM1 (nucleophosmin 1)
- LOX (lysyl oxidase)
- ACTG1 (actin gamma 1)
- NFKBIZ (NFKB inhibitor zeta)
- FGFR1 (fibroblast growth factor receptor 1)
- AKAP12 (A-kinase anchoring protein 12)
- ANKRD11 (ankyrin repeat domain 11)
- UBR4 (ubiquitin protein ligase E3 component n-recognin 4)
- SMURF2 (SMAD specific E3 ubiquitin protein ligase 2)
- UGCG (UDP-glucose ceramide glucosyltransferase)
- PTK2 (protein tyrosine kinase 2)
- SLC39A14 (solute carrier family 39 member 14)
- KMT2C (lysine methyltransferase 2C)
- ADM (adrenomedullin)
- MYO10 (myosin X)
- ENO1 (enolase 1)
- TSC22D2 (TSC22 domain family member 2)
- FAT1 (FAT atypical cadherin 1)
- NAMPT (nicotinamide phosphoribosyltransferase)
- EIF4G2 (eukaryotic translation initiation factor 4 gamma 2)
- FRMD6 (FERM domain containing 6)
- TNFRSF10B (TNF receptor superfamily member 10b)
- BCAR3 (BCAR3 adaptor protein, NSP family member)
- PDIA6 (protein disulfide isomerase family A member 6)
- GNG12 (G protein subunit gamma 12)
- ACTN1 (actinin alpha 1)
- ADAM9 (ADAM metallopeptidase domain 9)
- DLC1 (DLC1 Rho GTPase activating protein)
- HNRNPA1 (heterogeneous nuclear ribonucleoprotein A1)
- FSTL1 (follistatin like 1)
- CDH2 (cadherin 2)
- SESN2 (sestrin 2)
- FYN (FYN proto-oncogene, Src family tyrosine kinase)
- RND3 (Rho family GTPase 3)
- KLF7 (KLF transcription factor 7)
- PSME4 (proteasome activator subunit 4)
- MRTFA (myocardin related transcription factor A)
- ABL2 (ABL proto-oncogene 2, non-receptor tyrosine kinase)

Decreased expression (100):
- IGFBP3 (insulin like growth factor binding protein 3)
- COL1A1 (collagen type I alpha 1 chain)
- TIMP3 (TIMP metallopeptidase inhibitor 3)
- COL1A2 (collagen type I alpha 2 chain)
- PSD3 (pleckstrin and Sec7 domain containing 3)
- NKAIN3 (sodium/potassium transporting ATPase interacting 3)
- VIM (vimentin)
- DPYD (dihydropyrimidine dehydrogenase)
- GAPDH (glyceraldehyde-3-phosphate dehydrogenase)
- FTL (ferritin light chain)
- TRPS1 (transcriptional repressor GATA binding 1)
- VCAN (versican)
- PDE3A (phosphodiesterase 3A)
- ZBTB20 (zinc finger and BTB domain containing 20)
- MARCKS (myristoylated alanine rich protein kinase C substrate)
- WWTR1 (WW domain containing transcription regulator 1)
- NRP1 (neuropilin 1)
- FTH1 (ferritin heavy chain 1)
- SEMA5A (semaphorin 5A)
- F3 (coagulation factor III, tissue factor)
- COL5A1 (collagen type V alpha 1 chain)
- ITPR1 (inositol 1,4,5-trisphosphate receptor type 1)
- GLIS3 (GLIS family zinc finger 3)
- SERPINE2 (serpin family E member 2)
- HMGA2 (high mobility group AT-hook 2)
- B2M (beta-2-microglobulin)
- TFPI (tissue factor pathway inhibitor)
- CD44 (CD44 molecule (IN blood group))
- MYADM (myeloid associated differentiation marker)
- ANKH (ANKH inorganic pyrophosphate transport regulator)
- PAPPA (pappalysin 1)
- CYB5R3 (cytochrome b5 reductase 3)
- SULF1 (sulfatase 1)
- PDE4D (phosphodiesterase 4D)
- HMCN1 (hemicentin 1)
- DCBLD2 (discoidin, CUB and LCCL domain containing 2)
- MBNL1 (muscleblind like splicing regulator 1)
- PFKFB4 (6-phosphofructo-2-kinase/fructose-2,6-biphosphatase 4)
- S100A6 (S100 calcium binding protein A6)
- SPDYA (speedy/RINGO cell cycle regulator family member A)
- RAB2A (RAB2A, member RAS oncogene family)
- HLA-B (major histocompatibility complex, class I, B)
- NREP (neuronal regeneration related protein)
- ITPR2 (inositol 1,4,5-trisphosphate receptor type 2)
- TNRC6B (trinucleotide repeat containing adaptor 6B)
- ANTXR2 (ANTXR cell adhesion molecule 2)
- IFI16 (interferon gamma inducible protein 16)
- PARP14 (poly(ADP-ribose) polymerase family member 14)
- TAPBP (TAP binding protein)
- SPARC (secreted protein acidic and cysteine rich)
- EDIL3 (EGF like and discoidin domains 3)
- SDC2 (syndecan 2)
- PFN1 (profilin 1)
- OXR1 (oxidation resistance 1)
- EHBP1 (EH domain binding protein 1)
- BBS9 (Bardet-Biedl syndrome 9)
- HAS2 (hyaluronan synthase 2)
- FAM20C (FAM20C golgi associated secretory pathway kinase)
- TMEM165 (transmembrane protein 165)
- SUMF1 (sulfatase modifying factor 1)
- SORBS2 (sorbin and SH3 domain containing 2)
- C6orf62 (chromosome 6 open reading frame 62)
- BNC2 (basonuclin zinc finger protein 2)
- AGO3 (argonaute RISC catalytic component 3)
- PIEZO2 (piezo type mechanosensitive ion channel component 2)
- LIMS1 (LIM zinc finger domain containing 1)
- SGIP1 (SH3GL interacting endocytic adaptor 1)
- PRRX1 (paired related homeobox 1)
- HMGA1 (high mobility group AT-hook 1)
- STXBP5 (syntaxin binding protein 5)
- TGFB1 (transforming growth factor beta 1)
- RPL35A (ribosomal protein L35a)
- MX2 (MX dynamin like GTPase 2)
- CANX (calnexin)
- CPQ (carboxypeptidase Q)
- ITGA3 (integrin subunit alpha 3)
- MTHFD2L (methylenetetrahydrofolate dehydrogenase (NADP+ dependent) 2 like)
- ATM (ATM serine/threonine kinase)
- EPHB1 (EPH receptor B1)
- N4BP2L2 (NEDD4 binding protein 2 like 2)
- COL8A1 (collagen type VIII alpha 1 chain)
- MRPS6 (mitochondrial ribosomal protein S6)
- APCDD1L (APC down-regulated 1 like)
- NAV1 (neuron navigator 1)
- COPB2 (coat protein complex I subunit beta 2)
- KCNMA1 (potassium calcium-activated channel subfamily M alpha 1)
- HLA-A (major histocompatibility complex, class I, A)
- RANBP17 (RAN binding protein 17)
- PAG1 (phosphoprotein membrane anchor with glycosphingolipid microdomains 1)
- ZMYND8 (zinc finger MYND-type containing 8)
- LMO4 (LIM domain only 4)
- PRKCA (protein kinase C alpha)
- COL5A2 (collagen type V alpha 2 chain)
- PCDH7 (protocadherin 7)
- JAG1 (jagged canonical Notch ligand 1)
- SKAP2 (src kinase associated phosphoprotein 2)
- STAT1 (signal transducer and activator of transcription 1)
- BPTF (bromodomain PHD finger transcription factor)
- AKAP9 (A-kinase anchoring protein 9)
- SCFD1 (sec1 family domain containing 1)
